CRCGN012_HEPG2_24H:O21
Homo sapiens, Harmonizome dataset Carcinogenome Chemical Perturbation Carcinogenicity Signatures

1-amino-2,4-dibromoanthraquinone 6.25 um perturbation at 24 h in HEPG2 (Carcinogenome)

Set type: small molecule perturbation
Association: gene-small molecule perturbation associations by differential expression of gene following small molecule perturbation
Measurement: gene expression by L1000 assay

Increased expression (27):
- STIMATE (STIM activating enhancer)
- PPARG (peroxisome proliferator activated receptor gamma)
- GSTZ1 (glutathione S-transferase zeta 1)
- SQOR (sulfide quinone oxidoreductase)
- PEX11A (peroxisomal biogenesis factor 11 alpha)
- SNAP25 (synaptosome associated protein 25)
- TRIM13 (tripartite motif containing 13)
- ANO1 (anoctamin 1)
- PFKL (phosphofructokinase, liver type)
- CCNF (cyclin F)
- MAPKAPK5 (MAPK activated protein kinase 5)
- DDX42 (DEAD-box helicase 42)
- HSPA1A (heat shock protein family A (Hsp70) member 1A)
- CGRRF1 (cell growth regulator with ring finger domain 1)
- VGLL4 (vestigial like family member 4)
- CTSL (cathepsin L)
- KIF5C (kinesin family member 5C)
- TIAM1 (TIAM Rac1 associated GEF 1)
- CDPF1 (cysteine rich DPF motif domain containing 1)
- KLHL9 (kelch like family member 9)
- MEST (mesoderm specific transcript)
- CREG1 (cellular repressor of E1A stimulated genes 1)
- ZFP36 (ZFP36 zinc finger CCCH-type)
- CEBPD (CCAAT enhancer binding protein delta)
- SNCA (synuclein alpha)
- SHC1 (SHC adaptor protein 1)
- TEX10 (testis expressed 10)

Decreased expression (27):
- SLC7A5 (solute carrier family 7 member 5)
- LDHD (lactate dehydrogenase D)
- ADI1 (acireductone dioxygenase 1)
- DNM1L (dynamin 1L)
- IARS2 (isoleucyl-tRNA synthetase 2, mitochondrial)
- TARBP1 (tRNA guanosine 2 -O-methyltransferase TARBP1)
- TRIB3 (tribbles pseudokinase 3)
- CDC20 (cell division cycle 20)
- MAP7 (microtubule associated protein 7)
- GNAS (GNAS complex locus)
- TLE1 (TLE family member 1, transcriptional corepressor)
- PRPF4 (pre-mRNA splicing tri-snRNP complex factor PRPF4)
- OXA1L (OXA1L mitochondrial inner membrane insertase)
- RRP12 (ribosomal RNA processing 12 homolog)
- CCNB2 (cyclin B2)
- DERA (deoxyribose-phosphate aldolase)
- ERBB2 (erb-b2 receptor tyrosine kinase 2)
- ZW10 (zw10 kinetochore protein)
- WASHC4 (WASH complex subunit 4)
- MYL9 (myosin light chain 9)
- CASP7 (caspase 7)
- CXCL2 (C-X-C motif chemokine ligand 2)
- GDF15 (growth differentiation factor 15)
- FBLN5 (fibulin 5)
- TTPAL (alpha tocopherol transfer protein like)
- EIF5 (eukaryotic translation initiation factor 5)
- TESPA1 (thymocyte expressed, positive selection associated 1)
